# LJP005 PC3 24H-crizotinib-10

Organism: Homo sapiens
Source: Enrichr library LINCS L1000 Chem Pert
Set type: genes differentially expressed after treatment with a drug or compound
Resource: https://clue.io/

Up-regulated or higher (72):
- MEIS1 (Meis homeobox 1)
- PLEKHB1 (pleckstrin homology domain containing B1)
- IDI1 (isopentenyl-diphosphate delta isomerase 1)
- ASS1 (argininosuccinate synthase 1)
- FADS1 (fatty acid desaturase 1)
- SATB1 (SATB homeobox 1)
- EFNA1 (ephrin A1)
- S100A14 (S100 calcium binding protein A14)
- LPIN1 (lipin 1)
- FDFT1 (farnesyl-diphosphate farnesyltransferase 1)
- DDIT4 (DNA damage inducible transcript 4)
- SC5D (sterol-C5-desaturase)
- CEACAM6 (CEA cell adhesion molecule 6)
- DHCR7 (7-dehydrocholesterol reductase)
- PDLIM4 (PDZ and LIM domain 4)
- IRS2 (insulin receptor substrate 2)
- ALDOC (aldolase, fructose-bisphosphate C)
- SCGB1D2 (secretoglobin family 1D member 2)
- ICAM1 (intercellular adhesion molecule 1)
- USP6NL (USP6 N-terminal like)
- CITED2 (Cbp/p300 interacting transactivator with ED-rich tail 2)
- ABHD6 (abhydrolase domain containing 6, acylglycerol lipase)
- EFS (embryonal Fyn-associated substrate)
- PITPNC1 (phosphatidylinositol transfer protein cytoplasmic 1)
- LAPTM4B (lysosomal protein transmembrane 4 beta)
- CES1 (carboxylesterase 1)
- PTGS1 (prostaglandin-endoperoxide synthase 1)
- ACACA (acetyl-CoA carboxylase alpha)
- ADGRG2 (adhesion G protein-coupled receptor G2)
- NR4A2 (nuclear receptor subfamily 4 group A member 2)
- FADS2 (fatty acid desaturase 2)
- PKP1 (plakophilin 1)
- RNASE1 (ribonuclease A family member 1, pancreatic)
- TM4SF1 (transmembrane 4 L six family member 1)
- MXI1 (MAX interactor 1, dimerization protein)
- AGR2 (anterior gradient 2, protein disulphide isomerase family member)
- CYP4B1 (cytochrome P450 family 4 subfamily B member 1)
- HMGCS1 (3-hydroxy-3-methylglutaryl-CoA synthase 1)
- FNBP1 (formin binding protein 1)
- AHNAK2 (AHNAK nucleoprotein 2)
- HMGCR (3-hydroxy-3-methylglutaryl-CoA reductase)
- FGG (fibrinogen gamma chain)
- PYCARD (PYD and CARD domain containing)
- MAFF (MAF bZIP transcription factor F)
- MSMO1 (methylsterol monooxygenase 1)
- SYBU (syntabulin)
- SQLE (squalene epoxidase)
- TOX3 (TOX high mobility group box family member 3)
- DHCR24 (24-dehydrocholesterol reductase)
- PEG3 (paternally expressed 3)
- LSS (lanosterol synthase)
- CLU (clusterin)
- MUC16 (mucin 16, cell surface associated)
- SMARCA1 (SNF2 related chromatin remodeling ATPase 1)
- KLK10 (kallikrein related peptidase 10)
- SPAG4 (sperm associated antigen 4)
- PPL (periplakin)
- AZGP1 (alpha-2-glycoprotein 1, zinc-binding)
- INSIG1 (insulin induced gene 1)
- LDLR (low density lipoprotein receptor)
- SELENBP1 (selenium binding protein 1)
- RGS1 (regulator of G protein signaling 1)
- IDH1 (isocitrate dehydrogenase (NADP(+)) 1)
- FDPS (farnesyl diphosphate synthase)
- RARRES2 (retinoic acid receptor responder 2)
- COBL (cordon-bleu WH2 repeat protein)
- MSLN (mesothelin)
- SCD (stearoyl-CoA desaturase)
- PRAF2 (PRA1 domain family member 2)
- TM7SF2 (transmembrane 7 superfamily member 2)
- NSDHL (NAD(P) dependent 3-beta-hydroxysteroid dehydrogenase NSDHL)
- C1orf116 (chromosome 1 open reading frame 116)

Down-regulated or lower (31):
LEF1, POSTN, TCFL5, CXCL12, CDC14B, S100A7, TMPO, PCDH9, CYP1B1, CCL18, CDC25A, ID3, HOXB7, KIF14, VCAN, VAV3, PRRC2C, CA12, BLMH, TNFSF10, KCTD12, SLC37A4, IL7R, SLC39A14, CDC25B,
TOP2A, HOXC10, IGFBP3, CST3, ID1, GTSE1
